# Cis acting eqtls selection based, PMC5811030 (Table6)

Organism: Homo sapiens
Source: Enrichr library Table Mining of CRISPR Studies
Set type: hits from tables of published CRISPR screens

Genes (13):
KALRN EPHA3 ATP13A3 AOC2 NAALADL1 BBOX1 INTS2 PLCD1 MAPT BAIAP2 ARMC7 HEXD TEN1

Study: PMC5811030
